Organism: Homo sapiens
Source: Enrichr library RNAseq Automatic GEO Signatures Human
Set type: genes differentially expressed between conditions of a GEO RNA-seq study

Up-regulated or higher (250):
AADAC, AC005077.14, ACO2, ADD2, ADGRF4, AKIRIN1, ANKRD22, ANKRD29, ANO3, ANTXR2, ANXA1, ANXA13, APH1B, ARHGEF3, ATG4A, ATOSB, B3GNT2, B4GALT5, BCAS1, BCL7A, BDNF, BICD2, BIRC3, C4BPA, C4BPB,
C6orf141, CASP7, CAV1, CAVIN1, CBLB, CCDC40, CCDC68, CCN2, CD55, CDA, CDH17, CDKN2B, CDR2, CEACAM19, CEACAM5, CEACAM7, CEP41, CFH, CGNL1, CLIP2, COBL, COL17A1, COPB2, CP, CRACDL,
CREB3L2, CRYBG2, CXCL8, CYP1B1, CYP27A1, CYP4F3, DCAF6, DHCR24, DHRS9, DKK1, DNAJC12, DNHD1, DUSP5, EFNB2, ELF5, ELL2, EML2, EMP1, EPB41L1, EPHA1, ERN2, FAM114A1, FAM3C2P, FAM3D, FASN,
FCGBP, FOSB, G3BP2, GALK2, GANAB, GNA11, GNA14, GNE, GOLGA2, GOLGA3, GRIN2D, GRK5, GSTA4, HABP4, HERPUD1, HHLA2, HMGCR, HMGCS1, HSDL2, HSPH1, HYAL1, IFT27, IGFL2, IGLON5, IGSF1,
INPP5A, INSC, INSIG1, IRX2, ISG20L2, ITGB7, KCNK1, KIF1C, KLHDC7A, KLK6, KLK8, KRT20, KRT23, KRT80, LDLR, LINC03040, LIPH, LPCAT1, LRRC10B, LRRC66, LUM, MAN1A1, MAOB, MAP4K4, MAPK15,
MAPK6, MAPRE2, MARCKS, MB, MC1R, MEIS3, MESD, MEX3D, MFN1, MKNK2, MTSS1, MUC5B, MYH14, MYO18A, MYORG, MYZAP, NACC1, NECTIN4, NHSL3, NOLC1, NSF, NTN4, OSBPL5, OSTM1, P4HA2,
PDGFB, PDSS2, PDZK1IP1, PERP, PGM5, PKD1L2, PLA2G2F, PLK2, PLPBP, PPL, PPM1H, PRDM1, PRDM8, PRKAG2, PROM2, PTGS1, PTPRH, RAB22A, RARG, RGS2, RHOBTB1, RIN2, RND3, RNF11, RNF145,
RP11-467J12.4, RRBP1, SACK1A, SCEL, SCOC, SEC24D, SEMA3E, SGK1, SH3KBP1, SKAP2, SLC16A4, SLC22A3, SLC33A1, SLC39A11, SLC45A3, SLC6A16, SLCO5A1, SLITRK6, SMPD3, SPNS2, SPRYD3, SQLE, SRD5A1, SRPRA, ST3GAL5,
STEAP4, STK40, STRA6, SYT5, SYT7, TANK, TBC1D9, TDG, TGFB2, THBS1, TLE3, TM4SF1, TM4SF4, TMEM45B, TMPRSS13, TMPRSS4, TNFRSF21, TPM4, TPPP, TPPP3, TRAK1, TRIM6, TSC22D3, TSHZ1, TTC39A,
TTLL3, TUFT1, TVP23B, UBLCP1, UBXN10, UNC5CL, UPK3B, VDR, VSIG10L, WBP11, WDR72, WIPI1, WNT2B, YRDC, ZBTB7C, ZDHHC1, ZDHHC11, ZDHHC11B, ZDHHC16, ZNF185, ZNF267, ZNF317, ZNF616, ZNF702P, ZNF83

Down-regulated or lower (250):
PTDSS1, SESN1, SCAMP1, TCF19, PAQR8, AC093838.4, ST3GAL2, ATG16L2, AC011043.1, ZBED10P, CMTM4, SMPD1, ULBP2, MAPRE1, KIAA1191, POLR1F, POLR3F, TDP1, MCM2, C5orf15, VAPB, NUDT5, AP000769.1, NUDT4, CENPM,
KIF11, C21orf58, CMTM6, PTK7, ZNF239, CYP2B6, MORC4, ELMO2, RGS16, AIDA, DBF4B, CBX1, DSCC1, NUDT15, TMED4, HNRNPA1L2, BTG2, TNFRSF11A, INPP5J, POLA2, SPRING1, LIG1, UGT1A6, PHC1, DMAC2,
MCCC1, PDGFC, POLD1, UBE2D3, DDX39B, TMC8, PCYT1A, FANCC, KIF7, VPS26B, CLN6, TYMS, FANCA, SACK1D, UBE2I, DIPK1B, UGT1A9, PCNP, YWHAB, FAHD2B, RRM2, GSKIP, PRPF3, ETV5, SHROOM1,
TMEM198, EIF2B1, SEPTIN8, USP12, SPEG, CLDND1, CRTAP, CDK1, SLC39A14, FBXO5, POGLUT3, E2F5, TRA2A, LOXL1, GATA2, RP11-55J15.2, GGT7, DYNLRB1, TRIM24, TMEM106C, SMG1P7, FERMT3, RASL11A, ERMP1, MSN,
PEX19, ZNF22, NRBP1, PSRC1, SFXN1, ADAT2, LRRC40, MRS2, MTRFR, HOXB5, NCSTN, UMAD1, MARCHF8, RAB27A, MTRNR2L12, MCAM, BTF3L4, EXT2, LAMB2, ARL2BP, ATP6V1C1, VMA21, ANKRD46, GLS2, HMMR,
UNC119B, NPIPA1, CHRNA5, SCAMP5, F2RL1, HLA-DMA, ANKRD13A, PTBP2, TP53, ALDH1A3, FKBP1A, ABCC4, SELENON, UGT1A10, NAA50, LRP11, PLCG1, RNF114, MTARC1, RNF144B, MAPK12, MTRNR2L8, TNFSF12, RCCD1, MXD3,
F2R, GDF11, CARMIL2, DDX55, NOL9, RPRD1B, AGBL5, ALDH9A1, BUB3, MAPK1IP1L, UGT1A7, PSIP1, DLGAP5, GPR160, HPRT1, RNPS1, CDCA7, CD200, KIFAP3, TIMELESS, PABPC1L, IFITM2, AIF1L, CDC25C, ELOVL7,
APBB3, CHEK1, RP11-777B9.5, PYGB, METTL3, CLDN2, LGR5, JKAMP, TRIM37, NACA, SEPHS1, CENPK, AASDHPPT, PALD1, TMEM209, PCLAF, ARL6IP1, RRM1, SPC24, TMEM231, CYTH3, RHEB, NUSAP1, MSANTD3, HOXB8,
TMEM62, ICAM1, MUC3A, XPO5, HELLS, ADPGK, PIF1, NUP93, AHCY, IHH, PIMREG, TAB1, AURKB, C1GALT1C1, RNF115, NUP43, PLA2G4A, RHOT1, TSKU, HAUS5, UBE2Q2, TRIAP1, GLCE, TTL, ISOC1,
RAD51AP1, DIPK2A, UGT1A8, PTGES3, TOR1AIP1, ZNF548, LEPROT, MAP2K4, PSAT1, ARHGAP33, STMN1, KIF18B, SLC12A4, SLC25A40, CTBP1, HLA-DMB, NDUFC2, MTMR2, MAP2K6, GLB1L2, MXRA7, FANCG, CLDN12, AC138969.4, TMEM128

Set: Mettl3 Promotes Carcinogenesis Colorectal GSE130012 1
Study: GSE130012
